Set: Genes Up-Regulated In HD Fibroblasts Treated With ZFP-A Vs Control GSE127820
Species: Mus musculus
Database: Enrichr library HDSigDB Mouse 2021
Study: GSE127820
Set type: gene signatures collected for Huntington's disease research
Resource: https://www.hdinhd.org/

Genes (17):
Bbs5, Ctnna2, Dpp4, Dtwd1, Galnt15, Kcnj15, Klhl41, Lmcd1, Mex3b, Nadk2, Pappa, Pcdh15, Postn, Rab23, Sppl3, Sulf1, Ypel3
